CRYBB1
Homo sapiens, Harmonizome dataset LINCS L1000 CMAP CRISPR Knockout Consensus Signatures

crystallin, beta B1. Crystallins are separated into two classes: taxon-specific, or enzyme, and ubiquitous. The latter class constitutes the major proteins of vertebrate eye lens and maintains the transparency and refractive index of the lens. Since lens central fiber cells lose their nuclei during development, these crystallins are made and then retained throughout life, making them extremely stable proteins. Mammalian lens crystallins are divided into alpha, beta, and gamma families; beta and gamma crystallins are also considered as a superfamily. Alpha and beta families are further divided into acidic and basic groups. Seven protein regions exist in crystallins: four homologous motifs, a connecting peptide, and N- and C-terminal extensions. Beta-crystallins, the most heterogeneous, differ by the presence of the C-terminal extension (present in the basic group, none in the acidic group). Beta-crystallins form aggregates of different sizes and are able to self-associate to form dimers or to form heterodimers with other beta-crystallins. This gene, a beta basic group member, undergoes extensive cleavage at its N-terminal extension during lens maturation. It is also a member of a gene cluster with beta-A4, beta-B2, and beta-B3. [provided by RefSeq, Jul 2008] (NCBI Entrez Gene Database, 1414)

Link: https://ncbi.nlm.nih.gov/gene/1414
Set type: gene perturbation
Association: gene-gene associations by differential expression of gene A following perturbation of gene B
Measurement: gene expression by L1000 assay

Increased expression (250):
S100A9, S100A8, SSBP2, GJA1, S100A7, RALB, CSTA, CD59, EMX2, HPGD, SERPINB2, LYPD3, RPS5, KRT6A, AP1S2, SPON1, SLC5A6, TMEM14A, SLC16A1, GDI2, SPRR1B, GSTA4, NEBL, S100A12, SPINK5,
FCN1, HERPUD1, CLNS1A, NEFH, ALDH7A1, XIC, DNAJA3, SELL, RNF167, RRS1, PAK1, SERPINB3, S100A2, APOBEC3A, NTS, BBOX1, PFKP, PI3, CA2, PRAME, DLEU1, CNN3, ALDH3A2, EREG, ACP3,
RCN2, RANBP1, CA12, PLBD1, RGS1, CCNB1IP1, CAPRIN1, KIFAP3, KCNN4, FOS, KRT16, EIF5, C1QBP, CLC, AHNAK2, KRT1, GPI, BCL2A1, H2AC25, LGALS2, LY6D, UQCRC2, LTA4H, CCNA2, PEA15,
TMEM45A, PI4KA, SRSF1, NREP, TMEM230, PCLO, IVNS1ABP, FCER1A, ADM, RSL1D1, TCL1A, CETN2, MGAM, WT1, ENO2, CLCA4, COMMD10, ID2, SPRR1A, PPP1R15A, NDP, B3GNT2, PON2, MPO, CITED2,
SFN, TYR, CYBRD1, PLP1, PSMD10, ELAVL1, TCEAL1, PRKAR2B, CXADR, FXYD3, CEACAM1, SERPINB4, CYP4B1, AK4, FLRT3, CHI3L2, HACD1, YWHAQ, HSD11B2, QDPR, MREG, MRPS30, SRC, ME2, LTF,
MAPK1, HP, GLO1, MMP8, GPATCH8, UQCRFS1, HILPDA, ABI2, PREPL, CALML3, ENSA, EIF3M, NDUFAB1, CPB1, TCF21, MDFIC, CORO1C, KRT10, CA14, ATP5F1C, NME4, TACSTD2, ATP2B4, CANX, MLPH,
HBB, SLC6A8, RAB38, TIA1, PPA1, RHOA, EIF5A, NPM1, SELENOT, RIPOR2, CS, ORC4, TMEM126B, PIGP, PLIN2, DAPK1, RNASE6, CRADD, CAMK2N1, CLEC2B, ADPRM, MNDA, FLOT1, NARS2, MYH10,
MS4A3, CEL, DEFB1, REEP5, CNOT8, DDT, NRN1, ACLY, COX7A2L, SERPINB8, TUBB2A, RDX, ZNF204P, NSA2, HOXB2, NMD3, FGGY, COPS4, SLC27A2, MOCS2, BAALC, UBE2NL, DDX11, APEX1, KLK8,
DMXL2, NUDT9, SFTPD, CHI3L1, ARPP21, MTARC2, CD164, RAB1A, TDP2, SLC47A1, RAP1GDS1, PCLAF, PON3, HS2ST1, ZNF750, TCTA, CRABP2, COPS2, SET, PRKRA, ITPR1, AGTR1, CCT4, TREM1, CERT1,
CD69, ITGAM, CYP11A1, ACOT13, CD83, TPM4, MPHOSPH8, CD52, RMND1, EPAS1, PPP3CB, ALG6, YME1L1, CD36, EHBP1, ACP6, ALG8, AQP3, HDDC2, GANAB, SLPI, DAZAP2, SLC15A2, CEACAM6, RCHY1

Decreased expression (249):
PROM1, COQ8A, APOD, COL15A1, MXRA5, C3, THBS4, SYNM, MGP, METRN, TXLNA, TIMM17B, SPINK1, TFPI2, SPON2, COL6A2, A2M, MX1, ADGRG6, TXNIP, FABP4, ISG15, PDGFRL, IGFBP5, RGS5,
SLC38A1, BRCA1, SRPX, IFI27, GAS6, IRS1, DYNLL1, AMIGO2, WDTC1, ASPN, ELK3, GEM, ELN, KCNJ16, TMT1A, E2F2, FBLN2, NID2, DKK1, ADGRF5, DDAH1, PLXND1, IL6, MYH11, PDE10A,
TGFA, GNA11, INSR, AREG, ADAM9, NFIB, ACKR1, XPO7, RELN, FHL1, HOXC6, VWF, TFF3, MFAP4, CCL21, IGFBP6, C1R, NOTCH2NLA, SFRP1, KRT19, RAMP1, GPX3, TSPAN8, JAG1, CILP,
GOLGA8H, ZBTB18, ADCY9, GNAS, RBM47, CCL19, STC1, CLDN5, HMGCS1, VTCN1, NIBAN1, TOB1, CFD, ANGPTL2, FILIP1L, TFF1, GSTM3, NFATC1, PLLP, INHBA, NT5E, RCAN1, PLAU, ALCAM, LAMA2,
PARP12, AKR1C1, DLK1, IKZF1, COL14A1, PTK2, IL17RB, SLCO3A1, ASS1, GARS1, LPAR1, DPT, FIS1, HSD17B2, PAPSS2, ENPP1, TACC2, BMP2, THBS2, PLVAP, SPARCL1, CYBA, PDLIM3, SPRED2, PLPP2,
ACAN, ARHGAP29, RBPMS, ISLR, AKR1C2, STXBP2, CXCL5, RRBP1, BTF3P11, GREM1, ADAMTS1, TNS3, CHAC1, G0S2, TGFBI, RGS16, SLC20A1, ISYNA1, DKFZP586I1420, OLFML2B, TNXB, APOLD1, KRT18, HIP1R, F3,
PCDH17, KDM5D, DNMT1, ZBTB16, IGF2BP3, BGN, ACTG2, ST3GAL5, RBPJ, MICALL2, NKX2-2, TNNI2, LIPG, ADAT1, SPRY4, CASP10, CHD4, IKBKE, HSPA1A, TTR, ITGB4, ZSCAN18, AEBP1, PSME4, BRD4,
PXDC1, ARHGEF40, TESC, IFIT1, IL1R1, SLC29A1, PTP4A3, RPS4Y1, TRIM8, SH3TC1, COL9A2, UCP2, REG1A, CRISPLD2, CNOT7, MMP7, PDCD4, MXD4, CDH1, SLC12A2, NR3C1, MYL2, HAUS2, IL6R, KIAA0930,
MFAP5, FADS1, MET, EMILIN1, WWP2, STK17A, CD93, LTBP4, PTN, TPPP3, MTUS1, LPIN2, COL6A3, TNNT3, GRK5, WDR45, IFI6, TRPM4, ANKRD11, TMEM176B, TAP1, ZMYND8, LGALS4, TTC39A, OLFM4,
CCN2, GPX7, PTGS2, CKM, GLA, MBL2, FGFR1, PDGFRA, SCAND1, DES, CPT1A, MT1X, ELF4, TPP2, MT1F, WDR13, LIMCH1, SCGB2A2, ZNF721, P4HTM, AQP1, FSTL1, HMGB1, EIF1AY
